# BRD-K93023739_IKK Inhibitor X_NCIH508_6.0_h_6.0_um

Organism: Homo sapiens
Source: Harmonizome dataset LINCS L1000 CMAP Signatures of Differentially Expressed Genes for Small Molecules
Set type: small molecule perturbation
Association: gene-small molecule associations by differential expression of gene following small molecule perturbation
Measurement: gene expression by L1000 assay

Increased expression (55):
1060P11.3, ALDH3B2, ANO1, ARHGDIA, ASPN, BEX1, CALR, CCND2, CLEC11A, COL6A2, COMP, DAPK1, DHRS2, DSG3, ENTPD1, FASN, FBN2, FMOD, FOXO3, FST, IGHM, IGL, IGLJ3, KLK5, KRT6B,
MGP, MMP11, NUDT11, OLFML3, PDZK1IP1, PENK, PI3, PLAU, PRSS2, PRTN3, PXDN, RAB2A, RBP1, RCBTB2, RGS1, RNH1, S100A8, SERPINA5, SERPINB2, SFRP1, SLC75A1, SLPI, SPON2, SPRR1A, SPRR2B,
SPRR3, SRSF5, TEX10, VIM, XIST

Decreased expression (144):
ABHD2, ACTN1, ADGRE5, ADIPOQ, AHR, ALCAM, AMD1, AQP3, ARL6IP5, ARPP19, ATP6V0B, BCL6, BIRC3, C6orf62, CASP3, CAST, CAV1, CAV2, CCL19, CCNB2, CCND3, CD36, CD59, CDK4, CDKN1B,
CEACAM5, CLIC5, CLINT1, COCH, CRIM1, CTSS, CXCL13, CYP1B1, CYP51A1, DARS1, DLD, DNAJB1, DNTTIP2, DST, EAPP, EBNA1BP2, EGR3, EIF5B, ELOVL5, EPB41L2, ERBB3, FABP4, FAM13A, G0S2, G3BP2,
GDF15, GGH, GPRC5A, GPRC5B, GSN, HACD2, HBB, HECA, HEXIM1, HMGCS1, HPGD, IARS2, IDS, IFT25, KCNK1, KIF2C, KRT14, KRT15, KRT17, LEF1, LIMS1, LPAR1, LRP10, LTF, LXN,
LY75, MAD2L1, MARCKS, MET, MOB1A, MPZL1, MRPL19, MSH6, MSMO1, MTHFD2, NAMPT, NEFH, NTRK2, OAT, OLFM1, PAPSS2, PEG10, PIP, PIP4K2C, PIR, PLAAT3, PLAC8, PPARG, PPIG, PRPF4,
PRPS2, PTP4A2, RAB40B, RALA, RAPGEF2, RDH11, RNF6, RRP1B, S100A13, SAR1B, SC5D, SCD, SCNN1A, SEH1L, SELENOP, SFN, SGK1, SLC25A4, SLC25A46, SLC27A2, SLC7A1, SLC7A11, SMS, SPAG1, SYBU,
TBC1D9, TCIM, TFRC, TGFBR2, TIMM9, TIMP4, TM4SF1, TMEM106B, TMEM165, TOP2A, TRIM22, TSPAN8, TXNDC9, UCP2, USP1, VOPP1, WSB2, XBP1, YME1L1
